Organism: Rattus norvegicus
Source: Enrichr library DrugMatrix
Set type: genes differentially expressed in rat or human cells and tissues after a compound
Resource: https://ntp.niehs.nih.gov/drugmatrix/

Up-regulated or higher (276):
Abcb6 Abcc4 Abhd17c Acaa1b Acaa2 Acad8 Acadl Acsl4 Acsm2 Actl6a Acy1 Adh1c Adora3 Adprs Agxt2 Ammecr1l Ankrd37 Apcs Arap1 Arl1 Arl6ip5 Arpc1a Arpin Atp5mc3 Atp6v0e2
Atp6v1c1 Avpr2 Banf1 Bckdhb Bola3 Bri3 Bsg C18h18orf32 Calb1 Ccng1 Cd74 Cdc50a Cdhr5 Chd4 Cisd1 Clcn1 Clk4 Cmbl Cndp1 Cnn3 Cog2 Comt Coprs Cops4 Cops9
Cpeb4 Crat Crtap Cryz Cstb Ctsf Ctsh Ctsl Cubn Cwc27 Cyb5a Cyp2e1 Cyp4a8 Dcxr Decr1 Defb1 Dlc1 Dnpep Dram2 Dusp7 Eci3 Eif4e2 Eif5 Eif5b-ps1 Emc3
Enpep Erlin1 Ethe1 Etnk1 Exosc5 Ezr Fads1 Fahd2a Fam107b Fam76a Fat1 Fbln5 Fem1b Fhl1 Fmc1 Fmo1 Fn3k Folr1 Fth1 Galnt11 Gldc Glod5 Gpbp1 Gpr21 Grhpr
Gsta2 Gstm1 Gsta3 Gstp1 Gstt3 Gucy1b2 Hadh Hand1 Hemk1 Hexa Hipk2 Hmga2 Hprt1 Hspbap1 Ibsp Igfbp3 Igfbp5 Igsf11 Ing4 Ipmk Irak1 Kgd4 Khk Kiaa1191 Pnp Kmt5a
Krt7 Lactb2 Lamp1 Larp4b LOC302085 Lrp2 Ltap1 Lyplal1 Macrod1 Maf Maf1 Map3k12 Marchf6 Mgat3 Mgst1 Micos10 Mpst Mrpl15 Mrpl28 Mrps33 Msrb1 Mtarc2 Mtmr11 Myh11 Myo9b
Nap1l4 Ncbp1 Ncoa1 Ndel1 Ndrg1 Ndufa5 Nedd4 Nlgn2 Nme3 Nop9 Npc2 Nr1h4 Nsmaf Ntmt1 Odc1 Olfml1 Oplah Osgin1 Oxa1l Pabir1 Pacsin2 Pah Palm2akap2 Papss1 Park7
Pck1 Pdk2 Pecr Per1 Pgam1 Phb2 Plac8 Plpbp Popdc2 Prkra Prodh2 Psmb3 Psph Ptcd3 Pts Pyroxd2 Rab11a Rab11fip5 Ranbp1 Rb1 Rbbp7 Rbis Rbp1 Rdh16 Ren
RGD1564906 Rhoc Rida Rnaset2 Rpl10 Rpl23 Rpp14 Rps17 Rps20 Rps3a Rps6 Rpsa RT1-Da Rtcb Rufy3 Samm50 Sars1 Sat2 Sdhb Selenbp1 Sephs2 Sert1 Sgta Shank3 Slc17a5
Slc22a18 Slc37a4 Slc4a4 Slc7a9 Smad5 Smco4 Snrpa Snx5 Sptbn1 Sptlc1 Src Srrm2 Srsf5 Strip1 Sult1c2a Dst Swi5 Sypl1 Tbca Tbce Tcea3 Tfam Tfrc Tgm2 Thnsl2
Tmem134 Tmem14c Tmem214 Tmem252 Tmlhe Tmt1a Tns1 Trap1 Trim28 Trim35 Tsku Tst Tubb4b Txn1 Uap1l1 Ube2b Ube2j2 Uhrf2 Uso1 Usp3 Uty Vapb Wars1 Wbp1l Zeb1

Down-regulated or lower (324):
Plin3, Slc25a10, Cdh1, Anpep, Mmp14, Cr1l, Slc7a12, Mrps35, Slc22a2, Manf, Adss2, Uck1, Tacr1, Cd63, Atp5f1d, Gpm6a, Pex13, Ccn2, Tle2, Ndufa3, Ppp1r1b, Alas2, Fxyd2, Umod, Cidea,
Ndufs7, Mgp, Rnf128, Slc25a3, Srsf11, Retsat, Pmpca, Prdx2, Tspan1, Sdcbp, Lrpap1, Cisd3, Chdh, Tff3, Clta, Ca2, Haao, Mrps7, Akr1b1, Slco1a1, Slc6a12, Lypla2, Sumo3, Esam, Gpx3,
Cox7b, Atp6v1a, Pcsk6, Ywhah, Cycs, Zfp36, Sdf4, Ctsd, Gss, Gabarap, Cox5a, Ypel3, Pcolce, Thap4, Calm2, Cfl1, Cth, Mrpl27, Lamp2, RGD1561181, Hspa5, Atp5mf, Isyna1, Rnpep, Urod,
Slc3a1, Btg2, Rhoa, Zfp36l1, Rpl32, Psmg1, C1qbp, Tmem50a, Atp5f1a, S100a1, Tspan12, Vdac3, Ndufb7, Stmn1, Guk1, Spon1, Tuba1b, Rack1, Abhd14b, Serp1, Eln, Ankrd13c, Mfn2, Rps10, Ip6k1,
Gclm, Dynll1, Pgcka1, Acss2, Tspan3, Tsen34, Tmbim6, Capg, Dcn, Rps19, Cryab, Epcam, Nupr1, Plau, Taldo1, Hsd17b10, Babam1, Gal, Slc27a2, Sostdc1, Cxxc5, Cand1, Hmgn1, Cuta, Rbm8a,
Ndufb8, Mpnd, Slc25a30, Aldh3a2, Anp32a, Col4a1, Tubb5, Sdhd, Agpat1, Alcam, Trappc2l, Aadat, Nudt4, Vdac2, Churc1, Slc25a4, Prdx1, Septin4, Ubqln1, Rab6a, Selenop, Itm2c, Macroh2a1, Tagln, Cavin3,
Cdc42, Slc4a11, Ninj1, LOC690109, Chmp5, Glul, Gclc, Ucp1, Tpt1, Dpp7, Rps15, Ndufb10, Snw1, Hdac6, Lamtor1, Elovl1, Podxl, Dgkg, Atp5mc2, Rap1gap, Chpt1, Coa5, Ppp1r1a, Snn, Tcp1,
Clcnka, Espn, Ap2m1, Ggh, Aifm1, UGT1A6, Pfdn5, Slc38a2, Stt3b, Ppp2cb, Uqcrc2, Kctd6, Ptger3, Fuca1, S100a16, Kdelr2, Upb1, Pcbp1, Tpm4, Hnmt, Cox17, Pdia3, Ahcy, Acox1, Akr7a3,
Mal2, Cnot8, Hnrnpk, Anxa5, Lrpprc, Rps5, Tagln2, Prr13, Rpl29, Rpl6, Spp2, Camk2n1, Ybx3, Gatm, Wsb2, Txnip, Snx3, Pttg1ip, Slc31a2, Gpx2, Rab5if, Golga4, Hcfc1r1, Rnasek, Tmem254,
Acadvl, Ak3, Sparc, Atp1b1, Use1, Furin, Inhbe, Gc, Exosc4, Nr1h2, Canx, Higd2a, Dao, Ptpn23, Stmp1, Kifc1, Ybx1, St3gal5, Aspa, Eif3g, Esd, Amfr, Itpa, Mrpl9, Prelid1,
Adam10, Id2, Atp5mc1, Sult1a1, Hao2, Fst, Rraga, Vim, Dstn, Ndufs2, Pgk1, Ldha, Hk1, Arl8b, Mrpl17, Nme2, Iah1, Kank1, Spp1, Tspan8, Nptxr, C13h1orf116, Immt, Ndufb11, Dio1,
Psme1, Tceal9, Rps8, Rac1, Agrn, Mrfap1, H1f0, Uqcrh, Bckdk, Lgals3bp, Arhgdib, Idh3g, Psmd2, Cpt1b, Bex3, Ivd, Hsbp1, Nr0b2, Cela1, Mrps18b, Rpl12, Prph, Psmc1, Ldhal1, Anapc5,
Trappc5, Ciapin1, Sec11a, Atp6v1f, Arf5, Cltrn, Mtmr2, Pcca, Coq7, Mdh2, Psenen, Jtb, S100a4, Cxcl12, Atp6ap2, Ddit4l, Ctbp1, Acta2, Kmt2b, Atp1b3, Anp32e, Etfb, Sod1, Dlat

Gene list: Spironolactone-300 mg/kg in CMC-Rat-Kidney-5d
